Organism: Homo sapiens
Source: Enrichr library LINCS L1000 Chem Pert
Set type: genes differentially expressed after treatment with a drug or compound
Resource: https://clue.io/

Up-regulated or higher (33):
- AAGAB (alpha and gamma adaptin binding protein)
- AGRN (agrin)
- ANKRD12 (ankyrin repeat domain 12)
- ATP2B4 (ATPase plasma membrane Ca2+ transporting 4)
- BNC2 (basonuclin zinc finger protein 2)
- CASKIN2 (CASK interacting protein 2)
- CBFB (core-binding factor subunit beta)
- CBL (Cbl proto-oncogene)
- CCND2 (cyclin D2)
- CD81 (CD81 molecule)
- CEP97 (centrosomal protein 97)
- CGGBP1 (CGG triplet repeat binding protein 1)
- CLN3 (CLN3 lysosomal/endosomal transmembrane protein, battenin)
- EOLA1 (endothelium and lymphocyte associated ASCH domain 1)
- EP300 (EP300 lysine acetyltransferase)
- ERAP1 (endoplasmic reticulum aminopeptidase 1)
- FANCC (FA complementation group C)
- HCG4B (HLA complex group 4B)
- HEG1 (heart development protein with EGF like domains 1)
- IFNAR1 (interferon alpha and beta receptor subunit 1)
- IFNGR1 (interferon gamma receptor 1)
- MAPKAPK5-AS1 (MAPKAPK5 antisense RNA 1)
- MROH9 (maestro heat like repeat family member 9)
- MVB12B (multivesicular body subunit 12B)
- PMM2 (phosphomannomutase 2)
- POLD4 (DNA polymerase delta 4, accessory subunit)
- PPP3CA (protein phosphatase 3 catalytic subunit alpha)
- PTK2B (protein tyrosine kinase 2 beta)
- RAD50 (RAD50 double strand break repair protein)
- RFC2 (replication factor C subunit 2)
- SLC4A5 (solute carrier family 4 member 5)
- SMC1A (structural maintenance of chromosomes 1A)
- SYNGR3 (synaptogyrin 3)

Down-regulated or lower (88):
- CEP164 (centrosomal protein 164)
- CRK (CRK proto-oncogene, adaptor protein)
- ATF4 (activating transcription factor 4)
- ZSCAN5A (zinc finger and SCAN domain containing 5A)
- COPE (coat protein complex I subunit epsilon)
- TMEM50A (transmembrane protein 50A)
- GRN (granulin precursor)
- SPP1 (secreted phosphoprotein 1)
- TRIM13 (tripartite motif containing 13)
- APBB2 (amyloid beta precursor protein binding family B member 2)
- FAM131B (family with sequence similarity 131 member B)
- COPS7B (COP9 signalosome subunit 7B)
- IL1R1 (interleukin 1 receptor type 1)
- MFNG (MFNG O-fucosylpeptide 3-beta-N-acetylglucosaminyltransferase)
- HBB (hemoglobin subunit beta)
- PPIA (peptidylprolyl isomerase A)
- DLEC1 (DLEC1 cilia and flagella associated protein)
- ATP8A1 (ATPase phospholipid transporting 8A1)
- AKT1 (AKT serine/threonine kinase 1)
- BCLAF1 (BCL2 associated transcription factor 1)
- ATP6V0C (ATPase H+ transporting V0 subunit c)
- RAI14 (retinoic acid induced 14)
- CNOT8 (CCR4-NOT transcription complex subunit 8)
- CLCN7 (Cl-/H+ antiporter 7)
- CCL22 (C-C motif chemokine ligand 22)
- CFLAR (CASP8 and FADD like apoptosis regulator)
- IDH3G (isocitrate dehydrogenase (NAD(+)) 3 non-catalytic subunit gamma)
- CCDC30 (coiled-coil domain containing 30)
- H2BC8 (H2B clustered histone 8)
- PAK4 (p21 (RAC1) activated kinase 4)
- CD58 (CD58 molecule)
- CDKN2D (cyclin dependent kinase inhibitor 2D)
- RPL39L (ribosomal protein L39 like)
- BICD2 (BICD cargo adaptor 2)
- ZXDB (zinc finger X-linked duplicated B)
- PPFIBP2 (PPFIB scaffold protein 2)
- ALDH6A1 (aldehyde dehydrogenase 6 family member A1)
- DAPK3 (death associated protein kinase 3)
- ZWILCH (zwilch kinetochore protein)
- IFI44L (interferon induced protein 44 like)
- ZWINT (ZW10 interacting kinetochore protein)
- GM2A (ganglioside GM2 activator)
- PIGB (phosphatidylinositol glycan anchor biosynthesis class B)
- BTD (biotinidase)
- PDE4DIP (phosphodiesterase 4D interacting protein)
- CSGALNACT2 (chondroitin sulfate N-acetylgalactosaminyltransferase 2)
- ASS1 (argininosuccinate synthase 1)
- COLGALT2 (collagen beta(1-O)galactosyltransferase 2)
- CRISP3 (cysteine rich secretory protein 3)
- GNAO1 (G protein subunit alpha o1)
- DLGAP1 (DLG associated protein 1)
- CHD8 (chromodomain helicase DNA binding protein 8)
- CLEC7A (C-type lectin domain containing 7A)
- DTX2 (deltex E3 ubiquitin ligase 2)
- TPD52L2 (TPD52 like 2)
- CD27 (CD27 molecule)
- GOLGB1 (golgin B1)
- NKAPD1 (NKAP domain containing 1)
- ATMIN (ATM interactor)
- ARHGAP32 (Rho GTPase activating protein 32)
- ALDH7A1 (aldehyde dehydrogenase 7 family member A1)
- EIF5A (eukaryotic translation initiation factor 5A)
- CDC20 (cell division cycle 20)
- IL22RA1 (interleukin 22 receptor subunit alpha 1)
- TMED10 (transmembrane p24 trafficking protein 10)
- NOTCH1 (notch receptor 1)
- LSR (lipolysis stimulated lipoprotein receptor)
- ARHGAP33 (Rho GTPase activating protein 33)
- CHL1 (cell adhesion molecule L1 like)
- CD40 (CD40 molecule)
- GADD45B (growth arrest and DNA damage inducible beta)
- CHRNA2 (cholinergic receptor nicotinic alpha 2 subunit)
- CASP2 (caspase 2)
- CNOT3 (CCR4-NOT transcription complex subunit 3)
- PHC1 (polyhomeotic homolog 1)
- ZSWIM1 (zinc finger SWIM-type containing 1)
- LMF2 (lipase maturation factor 2)
- ALG12 (ALG12 alpha-1,6-mannosyltransferase)
- CEP72 (centrosomal protein 72)
- IDH2 (isocitrate dehydrogenase (NADP(+)) 2)
- CCDC91 (coiled-coil domain containing 91)
- PPP1R7 (protein phosphatase 1 regulatory subunit 7)
- ZXDC (ZXD family zinc finger C)
- PTMA (prothymosin alpha)
- AURKA (aurora kinase A)
- EP400 (E1A binding protein p400)
- APOA1 (apolipoprotein A1)
- CYTH1 (cytohesin 1)

Set: CPC012 ASC 24H-BRD-A63583287-10.0
